Azathioprine-20 mg/kg in Corn Oil-Rat-Liver-5d
Rattus norvegicus, Enrichr library DrugMatrix

Set type: genes differentially expressed in rat or human cells and tissues after a compound
Resource: https://ntp.niehs.nih.gov/drugmatrix/

Up-regulated or higher (331):
A2m, Abhd2, Acadvl, Acox2, Acp3, Adh1c, Adhfe1, Adora1, Adra2b, Agl, Agxt2, Aif1, Ak3, Akap4, Akt1, Alb, Amfr, Ang, Anpep, Ap2m1, Apcs, Apoa1, Apoa2, Apoc1, Araf,
Arf5, Arg1, Arhgef7, Arl8b, Asgr1, Asgr2, Asic3, Atad2, Atp5mc2, Atp5mf, Avpr1a, Azgp1, B3gnt7, Banf1, Bri3, Bsg, C2, C3, C5h1orf50, C9, Ca3, Ca5a, Capn15, Capn7, Ccdc126,
Ccdc167, Ccl22, Cd14, Cd302, Cd74, Cdc50a, Cdh17, Cdo1, Cela1, Cfi, Chst10, Chtopl1, Ciapin1, Cib1, Cideb, Cisd1, Cldn3, Clp1, Clu, Cnpy3, Col18a1, Cops9, Cox18, Cox7a2l, Cox7b,
Cp, Cpb2, Crym, Csad, Cstb, Ctsl, Cyb5a, Cyp17a1, Cyp2a2, Cyp2c11, Cyp2e1, Cyp3a18, Dcxr, Dgat2, Dhtkd1, Dio1, Dnajc8, Dnase1l3, Dpys, Echdc2, Eif5, Emc3, Ethe1, Exosc4, F10,
Fahd2a, Fbp1, Fbxo9, Fcf1, Fcgrt, Fetub, Fkbp1a, Fkbp5, Fmc1, Fmo1, Fmo3, Fmo5, Furin, G0s2, Gabarap, Gadd45a, Gamt, Gchfr, Ghdc, Glmp, Gls2, Gnmt, Gpat4, Grhpr, Grn,
Gstm1, Gstp1, Gstt1, Gstt3, Haao, Hand1, Hao2, Havcr1, Hcfc1r1, Hdac1, Hdip1, Helz2, Hexa, Higd2a, Hp, Hsbp1, Hsd17b2, Hsd17b6, HSD3B, Hspb3, Ibsp, Icam1, Id3, Il6r, Inhbe,
Inpp5b, Inpp5d, Isca2, Itih3, Ivd, Ivns1abp, Jpt2, Kat2b, Katnbl1, Kcna2, Kcnh1, Kcnt1, Kdelr1, Khk, Klf9, Kmt2b, Lage3, Lamtor2, Ldhd, LOC679725, Lrpap1, Luc7l2, Macrod1, Map2k5, Masp2,
Mat1a, Mbd3, Mcee, Mgat3, Mgat4b, Micos10, Mif, Mmgt2, Mpc1, Mrpl15, Mrpl16, Mrps24, Mrps25, Mrps31, Mst1, Mtarc2, Ndufa3, Ndufa5, Ndufb11, Ndufb5, Ndufb7, Ndufs2, Ndufs7, Nek7, Net1,
Nipsnap1, Nit2, Nnt, Npc2, Nptxr, Nrbp2, Nrep, Nudt16, Nudt21, Orm1, Os9, Otc, Pabir1, Papss2, Park7, Paxx, Pbld1, Pck1, Pcsk7, Peli1, Perp, Pfkfb1, Pgam1, Pigu, Pklr,
Plg, Pnpla2, Pc, Polg2, Polr2i, Pon1, Ppif, Ppm1f, Prdx4, Proc, Psmd9, Psme1, Psmg1, Pxmp2, Pxmp4, Pyroxd2, R3hdm2, Rab5if, Rai14, Rarres2, Rbm25l1, Rcl1, Rdh5, Rdh7, Retreg1,
Rexo2, Rida, Rmnd5a, Rnasek, Rnaset2, Rnd2, Rnls, Rpl39, Rps15, Rrp7a, S100b, Sar1b, Scp2, Sdc2, Sdf4, Sds, Sec22b, Selenbp1, Serpina10, Serpina11, Serpina3m, Serpina3n, Sert1, Shmt2, Slc25a30,
Slc2a2, Slc37a4, Slc39a4, Slc40a1, Slc46a1, Slco2b1, Slpi, Smad5, Smim14, Smpd1, Sod1, Sparc, Srsf11, Stac3, Stat3, Stmp1, Sult1a1, SULT1C1, Sult1e1, Taldo1, Terf2ip, Tgoln2, Timm13, Timm21, Tmem11,
Tmem134, Tmem176a, Tmem205, Tmt1a, Tnf, Tp53i13, Tpt1, Tram1, Tspan12, Tst, Tuba1b, Txnip, Ube2b, Ube2f, Ubl4a, Ugt2b15, Unc5a, Upb1, Uqcrh, Vapb, Vps25, Vps51, Vrk3, Vtn, Wfdc2,
Xylb, Ypel3, Ywhag, Zfand6, Zfp36l1, Zfp598

Down-regulated or lower (269):
Prdx1, Rpp14, Cmpk1, Npm1, Mgmt, Ccz1, Srd5a1, Gnpnat1, Sccpdh, Rpl12, Hadhb, Tollip, Hspb8, Fth1, Nsdhl, Eci3, Samm50, Selenof, C17h6orf62-ps1, Gck, Rps20, Txn1, Nlgn2, Mtarc1, Hsd17b12,
Ola1, Osgin1, Cpn1, Msmo1, Selenow, Acadl, Tsku, Pnrc1, Sigmar1, Nedd4, Abcb11, Cdh1, Irf2bpl, Acaa1b, Tm4sf4, Sdhb, Secisbp2l, Hspa5, Fads2, Cxcl12, Copz1, Atp5mc1, P4hb, Alad, Ephx2,
Mrps16, Serpind1, Rbp1, Nr1h2, RGD1565889, Dab2ip, Id2, Sc5d, Ppa1, C13h1orf115, Rps17, Tmub1, RGD1565157, Carhsp1, Fdft1, LOC100125365, Rps6, Ebp, Mdh2, Vdac3, Eif2s2, Rps3a, Ldhal1, Grpel1, Dnajc3,
Acta2, Slc19a2, Lman1, Cyp2c22, Gclc, Tent2, Mrps7, Cxxc5, Clpx, Sptbn1, Nsun2, Glod5, Tcp1, Tprg1l, Ugp2, Gc, Rad23b, Hacd2, Popdc2, Suclg1, Slc22a1, Slc6a13, Nudt7, Ube2l6, Rnf10,
Acsl3, Septin9, Emc2, Hmgn1, Atp5mc3, Nfe2l2, Itih4, Mal2, Myh9, Gusb, Ddx6, Dusp3, Rps8, Hmgcr, Txndc15, Pemt, Tsc22d1, Psmb7, Tmem14c, Acox1, Gsta3, Ldha, Pdia3, Psma4, Glyatl2,
Retsat, Gars1, Alas2, Selenop, Psma5, Gclm, Atp13a1, Cavin3, Mogs, Fads1, Spp2, Rpsa, C4bpb, Stbd1, Rdh10, Tmem150a, Adipor2, Tacr1, Ugdh, Wdr83os, Mpnd, Prph, Akr1d1, Baat, Acsl1,
Cyp2c6, Atp5po, Mfsd2a, Ufsp2, Cyp3a23-3a1, Acsl4, Mgst1, Tmed7, Uqcrc2, Adamts1, Slc38a3, Comt, Rpl32, Fabp7, Rps10, Dnpep, Rpl10, Fbxw5, Hnrnpk, Fasn, Arl6ip5, Ehhadh, Hbs1l, Esd, Fabp1,
Mvk, Depp1, Cmbl, Nr1h4, Pts, Pigr, Cept1, Pecr, Hspa8, Diaph1, Arhgef19, Csde1, Akr7a3, Rps11, Ythdf1, Nqo1, Hnrnpa1, Apoe, Slc16a1, Ccl6, Rpl10a, Vdac2, Plpp3, Cox14, Ltbp4,
Sult2a1, Pah, Tfrc, Dstn, Rack1, Crot, Cth, Tmem97, Pdia4, Puf60, Hrg, Nubp1, Tmed2, Actl6a, Pdia5, Crat, Aldh6a1, Pfdn5, Decr1, Herpud1, Gda, C1qa, Rcbtb2, Cyp7a1, Pgk1,
Mrps23, Idi1, Slc38a2, LOC120101643, Aldh3a2, Slco1a1, Enc1, Ran, Pgrmc2, Acaa2, Mvd, Mrfap1, Me1, Fah, Tmem256, Pgrmc1, Parp9, Acss2, Insig2, Psmd4, Acly, G6pc1, Serp1, Napa, Serpina3c,
Tbca, Slc10a1, Ftcd, Atp1b1, Hspe1, Prodh2, Urod, Akr1c14, Ces1e, Hectd1, Srsf5, Rnase4, Akr1a1, Cyp1a2, Mrpl41, Gckr, Fkbp11, Lcat, Tat
